# Chlorambucil-0.6 mg/kg in Corn Oil-Rat-Liver-3d

Organism: Rattus norvegicus
Source: Enrichr library DrugMatrix
Set type: genes differentially expressed in rat or human cells and tissues after a compound
Resource: https://ntp.niehs.nih.gov/drugmatrix/

Up-regulated or higher (279):
Aadac, Abcb11, Acaa2, Acadm, Acadvl, Acat1, Acox1, Acp2, Acsl3, Adhfe1, Adi1, Adora1, Adora3, Adra2b, Adss2, Adtrp, Auh, Akr1a1, Akr1c3, Akr7a3, Aldh3a2, Aldh6a1, Ammecr1l, Apoa5, Armcx3,
Asic3, Atp5f1a, Atp5f1c, Atp5mc1, Atp5mc3, Atp6v1c1, Baat, Babam2, Banf1, Bex3, Bkgd, Bola1, C13h1orf115, C17h6orf62-ps1, C18h18orf32, C5l1, Capn15, Cbs, Ccdc126, Ccl6, Cd302, Cdh17, Cdo1, Cela1, Ces1c,
Chka, Chmp5, Chordc1, Chst10, Cib2, Cisd1, Cltc, Cmbl, Cops9, Cox7b, Cpq, Cpt1a, Crym, Cth, Ctsh, Cxcl9, Cyb5a, Cycs, Cyp1a2, Cyp2a2, Cyp2c11, Cyp2c22, Cyp3a18, Cyp3a23-3a1, Dapk1,
Ddc, Ddx27, Decr1, Depp1, Diaph1, Dio1, Dnmt1, Dusp2, Echdc2, Eif5, Enpp2, Ephx1, Esd, Etf1, Faap24, Fabp1, Fabp7, Fahd2a, Fasn, Fbxo9, Fbxw5, Fcna, G6pc1, Gars1, Gbe1,
Gc, Gclc, Gdi2, Ghdc, Gk, Glod5, Glyatl2, Gnmt, Gsta2, Gstm1, Gstt3, Gucy1b2, Haao, Hadh, Havcr1, Hmg20b, Hmga2, Hp, Hprt1, HSD3B, Hypk, Ifngr1, Inhbe, Insig2, Isca2,
Itih3, Itih4, Katnbl1, Kcna2, Kdm5b, Pnp, Kynu, Lamtor4, Ldha, Ldhal1, LOC120101643, LOC302085, Lrp1, Maob, Map2k5, Mgat3, Mgst1, Mif, Mmgt2, Mmp2, Mogs, Mpc1, Mphosph8, Mrpl15, Mrpl41,
Mrps11, Mrps16, Mrps33, Mrps5, Msrb1, Mtx2, Nae1, Ncoa1, Ndufa10l1, Ndufa5, Ndufaf8, Ndufb5, Nfe2l2, Ninj1, Nlgn2, Nmt1, Nnt, Notch2, Nptxr, Nr1h3, Nrep, Orm1, Osbpl9, Pabir1, Pacc1,
Pah, Park7, Pcbp1, Pcca, Pck1, Pdia5, Pecr, Pemt, Perp, Pfkfb1, Pgrmc1, Pigr, Pld2, Pmpca, Pmvk, Pold4, Popdc2, Ppp1r3c, Prph, Psma5, Psmc1, Pxmp2, Pyroxd2, Rab29, Rab5if,
Ran, Rbbp7, Rbis, Rbm8a, Rbp1, Rdh10, Rdh16, RGD1309362, Rida, Rnase4, Rpl23, Rpl6, Rps11, Rps20, Rps8, Rrp7a, RT1-Da, Scn4a, Scp2, Sdhb, Selenop, Serp1, Serpina3n, Serpind1, Sf3b3,
Shmt2, Slc16a1, Slc19a2, Slc25a20, Slc25a33, Slc6a13, Smim14, Snw1, Sod2, Spon2, Spp2, Srsf5, St3gal6, Stard7, Sult1a1, Tacr1, Tgoln2, Timm13, Timm21, Timm23, Timm8a1, Tm9sf1, Tmem126a, Tmem14c, Tmem150a,
Tmem205, Tmem256, Tmt1a, Tmub1, Tnfaip1, Trnt1, Tsku, Ttn, Tuba1b, Tubb4b, Txnip, Ube2b, Ubl3, Ubqln1, Ugdh, Ugp2, Uqcrh, Use1, Usp14, Vdac3, Vmp1, Vps51, Vrk3, Vtn, Xpo1,
Yipf1, Ywhah, Zfand6, Zfp410

Down-regulated or lower (321):
Abca8a, Abcc2, Abcc6, Abi1, Acaa1b, Acads, Acly, Acox2, Acsl1, Acsl4, Adam10, Adh1c, Adipor2, Agrn, Agxt2, Ahcy, Aif1, Akap4, Akr1c14, Alb, Alcam, Amacr, Ang, Angel2, Anp32a,
Apcs, Apoa2, Apoc1, Apoe, Arf5, Arhgef3, Arhgef7, Arl1, As3mt, Aspg, Atf3, Atg101, Atp2b1, Atp5f1d, Atp5mc2, Avpr1a, Azgp1, Bacc1, Bag3, Bri3, Btbd2, Btf3, Btg2, C1qa, C1qb,
C1qc, C3, C4bpb, C9, Ca3, Calm2, Canx, Cavin3, Ccdc80, Cd36, Cd63, Cdc42, Cdc50a, Cdip1, Cebpa, CES5, Cfi, Cideb, Clu, Cmc1, Cnot8, Col18a1, Col4a1, Comt, Cope,
Copz1, Copz2, Coq7, Cox5a, Cp, Cpa1, Cpb2, Crat, Crb3, Creg1, Cuta, Cxcl1, Cxcl12, Cxxc5, Cyp2e1, Cyp51, Dars1, Ddhd1, Ddx6, Dgat2, Dpys, Ebp, Eci3, Eef2, Egfr,
Ehhadh, Emc3, Enpep, Ethe1, F5, Fads2, Fah, Fbp1, Fcgrt, Fetub, Fgb, Fmo5, Fos, Ftcd, Fth1, G0s2, Gchfr, Gda, Gdf15, Gjb1, Glul, Gne, Gnpnat1, Golga7, Grhpr,
Grn, Gsap, Gsta3, Gstp1, Hacd2, Hal, Hao2, Hccs, Hdac1, Helz2, Hpn, Hsd17b2, Hsd17b6, Hspa5, Hspa8, Hspe1, Ibsp, Icam2, Ier2, Igfbp2, Il33, Immt, Irf2bpl, Jade1, Jpt2,
Jun, Junb, Klf6, Klf9, Klkb1, Lamtor1, Lhpp, Lipc, Lman1, LOC685548, Lrrc42, Lsr, Luc7l2, Macrod1, Manf, Mat1a, Mfsd2a, Mpnd, Mrpl30, Mrps7, Msl2, Mst1, Mtarc1, Mtarc2, Mtdh,
Mvd, Myh9, Napa, Ndufa3, Ndufb10, Ndufb11, Ndufb7, Ndufb8, Ndufs7, Nfib, Nipsnap3a, Nme2, Nme3, Npc2, Nr0b2, Nsdhl, Nsmaf, Ntmt1, Nudt4, Onecut1, Os9, Osgin1, Otc, P4hb, Pcsk7,
Pgam1, Pgap2, Pgap6, Pgrmc2, Phb2, Pitpnb, Plaat3, Plbd2, Plg, Plin3, Plk2, Plpp3, Pon1, Ppp2r1b, Prlr, Prodh2, Psmb10, Psmd2, Psme1, Psmg1, Pts, Pttg1ip, Rack1, Rarres2, Rbm48,
Reep6, Retsat, Rexo2, RGD1561181, RGD1564906, RGD1565157, RGD1565889, Rhog, Rnaset2, Rnf103, Rnf130, Rnf139, Rnh1, Rnls, Rpl10a, Rpl12, Rpl29, Rpl32, Rpl39, Rps10, Rps15, Rps17, Rps19, Rps3a, Rps6,
Rpsa, Rrbp1, Rtcb, Samm50, Sar1b, Sat2, Sc5d, Sec11a, Secisbp2l, Selenbp1, Selenow, Serpina10, Serpina11, Serpina3c, Serpina3m, Serping1, Sft2d2, Sgta, Shfl, Slc22a18, Slc25a25, Slc25a45, Slc27a2, Slc39a8, Slc40a1,
Smpd1, Snrnp25, Sod1, Sparc, Sptbn1, Srd5a1, Srrm2, Ssx2ip, Stap2, Stard10, Stt3b, Sub1, SULT1C1, Sult1e1, Sult2a1, Swi5, Tdrd7, Thnsl2, Tmbim6, Tmed7, Tmed9, Tnfrsf9, Tob2, Tpcn1, Tpt1,
Trim28, Tsc22d1, Tst, Ugt2b15, Unc5a, Unc93b1, Upb1, Urah, Urod, Vegfa, Vkorc1, Wbp1l, Wbp2, Xylb, Ybx1, Zbtb7a, Zeb1, Zfp36, Zfp36l1, Zfp513, Znrf1
